Set: Norepinephrine (hydrochloride)_NCI-H2030
Species: Homo sapiens
Database: Harmonizome dataset Tahoe Therapeutics Tahoe 100M Perturbation Atlas
Description: Norepinephrine (hydrochloride) perturbation in NCI-H2030 cell line (Tahoe Therapeutics)
Set type: drug perturbation
Association: gene-drug perturbation associations by differential expression of gene following drug perturbation
Measurement: gene expression by RNA-seq

Increased expression (100):
GRAMD1B, PM20D1, PDE4D, HNRNPA2B1, FTL, TM4SF1, WWOX, ASPH, TFPI2, RPS4Y1, AHNAK, NPM1, RPL4, MT2A, DYNC1H1, TXNRD1, FAM107B, HSP90AB1, PITPNC1, LDHA, RPS12, SMOC1, CAVIN1, APP, CYP24A1,
IER3, KYNU, ERRFI1, AKAP12, DOCK5, RPS3, RPL26, TPT1, HSPA8, SEMA3C, VPS13B, RPLP0, RPL23, RPL7, DSCAM, PRKDC, SIPA1L1, EIF4A1, MCL1, RPL19, DDX5, SFPQ, BMP6, IGF1R, HSPA5,
SMAD2, EIF4A2, ARID1B, ATXN1, GLIS3, ELL2, NAP1L1, STC1, CRIM1, RRM2, MYH9, RPS27A, ZSWIM6, EXT1, RPL11, AHR, DOCK4, DST, NIPBL, YBX1, LPP, RPL30, RPS8, RTN4, NEDD4L,
TRAPPC9, DNAJC5, EXOC6B, LANCL1, RAD21, HNRNPH1, SMYD3, BZW1, PPP6R3, HIVEP2, LRMDA, KLF6, MRTFA, ANXA2, CFLAR, MYL6, ARIH1, DOCK1, ATP11A, NR4A1, SPIDR, RACK1, ABL2, CYRIB, CXCL8

Decreased expression (100):
- ERO1A (endoplasmic reticulum oxidoreductase 1 alpha)
- IGF2 (insulin like growth factor 2)
- GAPDH (glyceraldehyde-3-phosphate dehydrogenase)
- FTH1 (ferritin heavy chain 1)
- IGFBP3 (insulin like growth factor binding protein 3)
- POTEF (POTE ankyrin domain family member F)
- P4HB (prolyl 4-hydroxylase subunit beta)
- PDIA3 (protein disulfide isomerase family A member 3)
- PYGL (glycogen phosphorylase L)
- TMSB10 (thymosin beta 10)
- IGFBP4 (insulin like growth factor binding protein 4)
- TPM4 (tropomyosin 4)
- MAP1LC3B (microtubule associated protein 1 light chain 3 beta)
- PFN1 (profilin 1)
- LOC102724023 (glutamine amidotransferase class 1 domain containing 3B)
- GOLGA4 (golgin A4)
- CITED2 (Cbp/p300 interacting transactivator with ED-rich tail 2)
- RBM25 (RNA binding motif protein 25)
- PKM (pyruvate kinase M1/2)
- HLA-B (major histocompatibility complex, class I, B)
- ERBIN (erbb2 interacting protein)
- HSP90AA1 (heat shock protein 90 alpha family class A member 1)
- EGR1 (early growth response 1)
- HLA-A (major histocompatibility complex, class I, A)
- RPS6 (ribosomal protein S6)
- NDRG1 (N-myc downstream regulated 1)
- GPRC5A (G protein-coupled receptor class C group 5 member A)
- DDX24 (DEAD-box helicase 24)
- FLNB (filamin B)
- MAP1B (microtubule associated protein 1B)
- GORASP2 (golgi reassembly stacking protein 2)
- HSP90B1 (heat shock protein 90 beta family member 1)
- EGFR (epidermal growth factor receptor)
- SMURF2 (SMAD specific E3 ubiquitin protein ligase 2)
- POLR2A (RNA polymerase II subunit A)
- MAP3K2 (mitogen-activated protein kinase kinase kinase 2)
- KMT2E (lysine methyltransferase 2E (inactive))
- TMOD3 (tropomodulin 3)
- PTPN12 (protein tyrosine phosphatase non-receptor type 12)
- CDK2AP2 (cyclin dependent kinase 2 associated protein 2)
- COPA (coat protein complex I subunit alpha)
- P4HA1 (prolyl 4-hydroxylase subunit alpha 1)
- PPIB (peptidylprolyl isomerase B)
- PDIA6 (protein disulfide isomerase family A member 6)
- KTN1 (kinectin 1)
- CDCP1 (CUB domain containing protein 1)
- SRP54 (signal recognition particle 54)
- MYADM (myeloid associated differentiation marker)
- UGCG (UDP-glucose ceramide glucosyltransferase)
- FBXL2 (F-box and leucine rich repeat protein 2)
- CD99 (CD99 molecule (Xg blood group))
- MAP4K5 (mitogen-activated protein kinase kinase kinase kinase 5)
- MSN (moesin)
- ADAM17 (ADAM metallopeptidase domain 17)
- PPDPF (pancreatic progenitor cell differentiation and proliferation factor)
- TMEM87A (transmembrane protein 87A)
- HMGA1 (high mobility group AT-hook 1)
- LAMB1 (laminin subunit beta 1)
- OPTN (optineurin)
- ZMYND8 (zinc finger MYND-type containing 8)
- VEGFA (vascular endothelial growth factor A)
- ZNF207 (zinc finger protein 207)
- SERPINE2 (serpin family E member 2)
- RNF145 (ring finger protein 145)
- STC2 (stanniocalcin 2)
- MAP3K5 (mitogen-activated protein kinase kinase kinase 5)
- UBA6 (ubiquitin like modifier activating enzyme 6)
- MLLT10 (MLLT10 histone lysine methyltransferase DOT1L cofactor)
- RBPJ (recombination signal binding protein for immunoglobulin kappa J region)
- MATR3 (matrin 3)
- SVIL (supervillin)
- PRR16 (proline rich 16)
- CCNL1 (cyclin L1)
- ASTN2 (astrotactin 2)
- FMNL2 (formin like 2)
- ITCH (itchy E3 ubiquitin protein ligase)
- GGNBP2 (gametogenetin binding protein 2)
- S100A11 (S100 calcium binding protein A11)
- RAB5A (RAB5A, member RAS oncogene family)
- KCMF1 (potassium channel modulatory factor 1)
- CAMK1D (calcium/calmodulin dependent protein kinase ID)
- KCTD9 (potassium channel tetramerization domain containing 9)
- NOP58 (NOP58 ribonucleoprotein)
- CA2 (carbonic anhydrase 2)
- IL6 (interleukin 6)
- HDGF (heparin binding growth factor)
- CYB5R3 (cytochrome b5 reductase 3)
- PRAME (PRAME nuclear receptor transcriptional regulator)
- SREBF2 (sterol regulatory element binding transcription factor 2)
- RSF1 (remodeling and spacing factor 1)
- CFDP1 (chromatin remodeling protein CFDP1)
- TLK1 (tousled like kinase 1)
- FOSB (FosB proto-oncogene, AP-1 transcription factor subunit)
- NUP58 (nucleoporin 58)
- PUM2 (pumilio RNA binding family member 2)
- LAMA5 (laminin subunit alpha 5)
- ARF4 (ARF GTPase 4)
- YY1 (YY1 transcription factor)
- HILPDA (hypoxia inducible lipid droplet associated)
- DHRSX (dehydrogenase/reductase X-linked)
